# CPC014 PHH 24H-hy-10518-10.0

Organism: Homo sapiens
Source: Enrichr library LINCS L1000 Chem Pert
Set type: genes differentially expressed after treatment with a drug or compound
Resource: https://clue.io/

Up-regulated or higher (72):
- ABI2 (abl interactor 2)
- ADCK2 (aarF domain containing kinase 2)
- ADSL (adenylosuccinate lyase)
- ALDH6A1 (aldehyde dehydrogenase 6 family member A1)
- ARHGAP28 (Rho GTPase activating protein 28)
- ARID1A (AT-rich interaction domain 1A)
- ATP6V0C (ATPase H+ transporting V0 subunit c)
- AURKA (aurora kinase A)
- CCNC (cyclin C)
- CHML (CHM like Rab escort protein)
- CPNE6 (copine 6)
- CPOX (coproporphyrinogen oxidase)
- DICER1 (dicer 1, ribonuclease III)
- DPT (dermatopontin)
- DUSP10 (dual specificity phosphatase 10)
- DUT (deoxyuridine triphosphatase)
- EID1 (EP300 interacting inhibitor of differentiation 1)
- FKBP1A (FKBP prolyl isomerase 1A)
- GPR22 (G protein-coupled receptor 22)
- HLA-DRA (major histocompatibility complex, class II, DR alpha)
- IGFALS (insulin like growth factor binding protein acid labile subunit)
- ITFG2 (integrin alpha FG-GAP repeat containing 2)
- ITGBL1 (integrin subunit beta like 1)
- ITIH3 (inter-alpha-trypsin inhibitor heavy chain 3)
- KDM4A (lysine demethylase 4A)
- KIF22 (kinesin family member 22)
- KLRK1 (killer cell lectin like receptor K1)
- KNG1 (kininogen 1)
- KNL1 (kinetochore scaffold 1)
- MTF2 (metal response element binding transcription factor 2)
- NPAS1 (neuronal PAS domain protein 1)
- NR0B1 (nuclear receptor subfamily 0 group B member 1)
- NRXN3 (neurexin 3)
- NUS1P3 (NUS1 pseudogene 3)
- NUSAP1 (nucleolar and spindle associated protein 1)
- OLFML2B (olfactomedin like 2B)
- OR1D2 (olfactory receptor family 1 subfamily D member 2)
- P2RY2 (purinergic receptor P2Y2)
- PDE4DIP (phosphodiesterase 4D interacting protein)
- PLSCR2 (phospholipid scramblase 2)
- POLR2B (RNA polymerase II subunit B)
- POP5 (POP5 ribonuclease P/MRP subunit)
- PTBP2 (polypyrimidine tract binding protein 2)
- RECK (reversion inducing cysteine rich protein with kazal motifs)
- SEC63 (SEC63 protein translocation regulator)
- SLC29A1 (solute carrier family 29 member 1 (Augustine blood group))
- SLC38A7 (solute carrier family 38 member 7)
- SNAPC3 (small nuclear RNA activating complex polypeptide 3)
- SQLE (squalene epoxidase)
- TANK (TRAF family member associated NFKB activator)
- TFCP2 (transcription factor CP2)
- TGM2 (transglutaminase 2)
- TNFAIP8 (TNF alpha induced protein 8)
- TP53BP1 (tumor protein p53 binding protein 1)
- ZKSCAN4 (zinc finger with KRAB and SCAN domains 4)
- ZNF430 (zinc finger protein 430)
- ZNF783 (zinc finger protein 783)
- ZNF787 (zinc finger protein 787)
- ZNF79 (zinc finger protein 79)
- ZNF839 (zinc finger protein 839)
- ZNF84 (zinc finger protein 84)
- ZNF93 (zinc finger protein 93)
- ZNHIT1 (zinc finger HIT-type containing 1)
- ZNHIT2 (zinc finger HIT-type containing 2)
- ZNHIT3 (zinc finger HIT-type containing 3)
- ZNHIT6 (zinc finger HIT-type containing 6)
- ZNRF4 (zinc and ring finger 4)
- ZP2 (zona pellucida glycoprotein 2)
- ZPBP (zona pellucida binding protein)
- ZRSR2 (zinc finger CCCH-type, RNA binding motif and serine/arginine rich 2)
- ZSCAN12 (zinc finger and SCAN domain containing 12)
- ZYX (zyxin)

Down-regulated or lower (193):
EMX1, CLUL1, LOC644450, GM2A, KAZN, ATP7A, DNAJC4, KIR3DX1, RRN3, ATF5, APBB2, DUX1, ASGR1, ESR1, CENPN, PIN1, JADE2, CALM1, KPNA3, CRB1, CSNK2A2, DHRS2, TARBP1, B3GALT1, C2,
DNASE2, ABCA12, RAI14, CAMKK2, PPP1R17, CACYBP, ICAM3, CORO1A, BRCA2, ERAP1, KLHL21, ZSCAN18, IKBKB, PIK3C2B, IL17RC, BNC2, CEACAM8, PPAT, ENGASE, KIF17, CD7, CCL18, ZSWIM8, DDO, ZSCAN32,
CD47, ATP6V0D1, PSMD2, MISP, ZNF586, COASY, USP14, ANKRD12, GNG5, CASKIN2, EXTL1, CSTF1, SUGCT, CDC14B, BAX, CDK1, ABHD2, ATP9B, TMEM230, FAM163A, CD81, ACTC1, ASGR2, GUCY1B1, KCNG1,
FBXL6, CAPRIN2, PGRMC1, CAMSAP2, ATP6V0E2, COL8A1, TADA3, LRRC15, BDH2, BHLHE40, CRX, CERS4, ITPR2, LAIR1, SOCS2, OSBPL1A, ARHGAP28, ZSCAN5A, GYS1, RAB27A, ACRV1, KCND3, ZSCAN2, NRIP1, RPAP1,
GRB10, ADAMTS9, ENPP1, METRN, ARTN, ATP5ME, CADM3, DRD1, BIN1, PLS1, CAPN1, ZSWIM1, CA12, EP300, ATG12, DPF2, MAB21L2, CORIN, C6orf62, PLSCR1, KAZALD1, SYNGR3, MRPS2, EVA1B, H2BC8,
SGF29, PCK2, GRN, NOC2L, ERGIC3, CD200, ZDHHC6, HLA-DRA, CARTPT, FBP2, RETREG2, YJU2, AAK1, MNAT1, ERG, LRRFIP2, TAOK1, EML3, PTK2B, HFE, LDLR, CCR3, METTL4, LEPR, DUSP4,
FAM184A, DNAJC9, ANXA11, ARID5B, UFM1, RAB11B, SPAG1, FBN2, SGCB, MAP2K5, ZNF862, CLNS1A, OLR1, CLN3, ATXN7L1, KYAT3, CEP83, CPA4, DDIT4, HS2ST1, APMAP, LILRB3, CHD9, XK, APOC4,
LGALS3BP, CACNA1I, DNAH3, LIMS1, NAXD, PDPK1, ADAMTS8, DPM2, FXYD5, APEH, TBP, OGFOD2, ELK1, CDK2, ERAP2, AKAP13, ATP9A, ADM
